Set: FCN3
Species: Homo sapiens
Database: Harmonizome dataset LINCS L1000 CMAP CRISPR Knockout Consensus Signatures
Description: ficolin (collagen/fibrinogen domain containing) 3. Ficolins are a group of proteins which consist of a collagen-like domain and a fibrinogen-like domain. In human serum, there are two types of ficolins, both of which have lectin activity. The protein encoded by this gene is a thermolabile beta-2-macroglycoprotein found in all human serum and is a member of the ficolin/opsonin p35 lectin family. The protein, which was initially identified based on its reactivity with sera from patients with systemic lupus erythematosus, has been shown to have a calcium-independent lectin activity. The protein can activate the complement pathway in association with MASPs and sMAP, thereby aiding in host defense through the activation of the lectin pathway. Alternative splicing occurs at this locus and two variants, each encoding a distinct isoform, have been identified. [provided by RefSeq, Jul 2008] (NCBI Entrez Gene Database, 8547)
Link: https://ncbi.nlm.nih.gov/gene/8547
Set type: gene perturbation
Association: gene-gene associations by differential expression of gene A following perturbation of gene B
Measurement: gene expression by L1000 assay

Increased expression (250):
CRIP1, NAT1, MNAT1, BAG3, COL11A1, PTGES, IKZF1, CA12, ASS1, KRT19, HMGCS1, SNAP25, GLUL, CLU, NKX3-1, ANXA2, S100A2, RHOB, GPRC5A, CHKB, ARPP19, VCAM1, HPRT1, CSTA, S100A10,
KRT13, MXRA7, PCP4, CD9, RFC5, INHBA, AQP3, SLC1A3, MRPL18, MMP9, SERPINI1, RASGRP1, EZR, PLK2, SORBS3, TSPAN6, BASP1, CDKN1B, CST1, SPR, DKK1, DHRS2, COG7, MBOAT7, CARHSP1,
PPP1R3C, CHST15, SDC2, KRT15, SLC16A1, KIF20A, EIF2S3, RFC2, EFCAB11, SYT1, CRABP2, PGAM1, CX3CR1, ETNPPL, ESR1, ZBTB35, BEX1, GLUD2, DDIT3, MMP11, GTPBP8, PRDX1, PIP, NHERF1, CXCL13,
BANK1, TNNT1, EIF5A, DUSP2, TPBG, SNAI2, CNPY3, DIPK1A, SERPINB8, AK4, MSMB, F12, SCUBE2, ATP6V1C1, ARL3, UBFD1, WFDC2, HSPA6, DNAJA2, GAPDH, SGPL1, SORD, AMIGO2, ALDH3A1, SERPINB2,
CHORDC1, TSPAN31, SEPTIN9, ACTN1, PDP1, CRYM, TCEAL9, SIAH2, LRRC15, CYP1B1, CITED2, MICAL2, RABGGTB, FYB1, DNAJC12, SIRT3, NMD3, CST4, HOXC6, STC2, KRAS, LYZ, NRGN, SIX1, HSPH1,
YBX3, CHMP4A, TBC1D9, ANXA2P2, S100A4, DIAPH1, EFHD1, TRAM1, OCRL, SUSD4, SMAD3, REEP1, DAZAP2, MYT1L, BBOF1, NPTXR, AZIN1, MLF1, NPTN, COL6A1, PALLD, TLE1, TOB1, ALDH5A1, NUSAP1,
GALNT14, SSX2IP, ARPP21, IL6ST, HMGCS2, COL4A6, IRF8, HNRNPL, PSD3, MMP10, COL4A5, ADCY9, CCL5, KCNJ16, TMEM158, RND1, NLRP2, CEMIP, LPP, TFPI2, CCKBR, PRPF4, HSD17B7, HMGN5, GPR88,
CDK14, COMP, ENO2, CFB, RPA3, STEAP1, MAP2K1, TNFAIP8, POLE3, DUSP5, CNN3, DMTF1, HCK, NPC2, THAP11, IL6, HSPA2, SAT1, CXCL9, SHMT2, SET, LMCD1, MAP4K4, CD2, CMAHP,
KRT5, ALDH1A3, ALCAM, PPID, ARMCX3, NCK1, CD81, POLG2, CES1, IL6R, PHLDA1, SNX3, ENOPH1, AP3S1, CLPX, ATG3, ZBTB38, HSPE1, CGRRF1, LEF1, KRT17, KLF2, CSRP3, SLC2A1, CSPG5,
BPIFA1, BBIP1, ZFYVE9, GAD1, C3orf52, RIT1, ETNK2, PSCA, SPATS2L, CDC42SE1, CD27, GNAL, RAB32, SRC, LITAF, HS2ST1, CLEC11A, SELENOT, PEX11A, HILPDA, SPOP, GZMK, PDIA3, F7, YWHAH

Decreased expression (250):
TSPAN8, RNASE1, ABCA8, AKR1C3, MGLL, SRPX, HOPX, MGP, LGALS4, MX1, MANSC1, AREG, IFI44L, IFI44, SFRP1, ACSL1, AQP1, ANPEP, CXCL14, ALDH1A1, LUM, IFIT1, DDX60, CD320, RPS6KA2,
OLFM4, MAF, IL1R1, SAMSN1, RFTN1, RPIA, PALMD, IFIT3, SRGN, CEACAM6, ITIH5, RSAD2, F2RL1, TPCN1, IFI6, TGFBR2, TFF3, SPINK1, RNF128, ERG, ATP8A1, OAS3, PCNA, AZGP1, CRP,
COL3A1, DLK1, ENG, SCG5, MFAP2, TYRP1, NAV2, CRISP3, TBC1D4, VSIG4, ZBTB16, OAS1, HBD, SERPINB6, OAS2, LGR5, DPP4, FABP1, MX2, FIS1, ETFB, CREB3L2, GOLGA8H, MT1M, TARBP1,
CLC, CLIC5, CRABP1, ADGRF5, ZEB1, NRCAM, SELENOP, PRSS3, DCN, A2M, TM4SF1, ABCB1, WDR13, EHBP1, WWTR1, HMG20B, CEACAM1, FMO2, SOX11, PCK1, LSM5, NES, IFI27, KRT20, GALNT7,
APOD, PLBD1, C4BPA, ST18, PDGFRA, ACAA2, ZMIZ1, USP6NL, LAMP3, ABCG1, GIMAP6, JAG1, XK, MYO1D, TIE1, LAMA4, JCHAIN, TCIM, PRDX2, PLTP, RGS5, SCD5, CFI, CFTR, DYNC1H1,
DYNLL1, ARID4A, AOC1, TXNIP, CDH5, CDCA4, ANK2, RERE, PDGFD, ZBTB20, UBE2L6, VWF, BST2, LXN, MUC13, MS4A4A, ANXA3, NR4A2, ADAMTS1, IMPA2, TCF4, TOX3, IGF1, TRIM2, EDN3,
TPPP3, MBNL2, DAB2, ATP10B, SLC26A3, ID1, LGALS3BP, NELL1, EGR2, PMP22, THYN1, NEBL, MUC2, HEPH, DEPP1, ATP9A, AKR1B10, PRG2, CD69, PLCB4, IFRD1, MALL, RHOBTB1, RNF144A, GPNMB,
ANKS1A, CD36, NEDD9, TNNC1, TST, PARP12, EPS8L3, DOCK9, STOM, INSM1, BTBD3, COL15A1, FGF9, NFASC, CCL21, CEACAM7, LAMA2, PLA2G2A, CDH17, FYCO1, ANXA4, DST, ACSL4, ABCC4, CD93,
ATP1A1, P2RY14, ABLIM1, MEP1A, UBA1, HSD17B2, SORL1, TRIM68, MELK, HPGDS, MAB21L2, CELP, COL4A3, FABP4, GRIA2, GMPR, FAR2, NFATC3, CPA3, ZNF589, FOCAD, ITGA6, SSPN, BLTP2, RPL36,
ADH1B, GDF15, PRTN3, RGS1, OPHN1, MTUS1, FBLN5, PRKDC, DHRS11, WLS, SEMA5A, KANK1, CANT1, GALC, DHDDS, GLS, IFIH1, TACSTD2, PTPRN2, KIF16B, BAZ2B, FCGBP, LEPROTL1, KIF13B, COL14A1
